Organism: Homo sapiens
Source: Enrichr library LINCS L1000 CRISPR KO Consensus Sigs
Set type: genes differentially expressed after knockdown, knockout, mutation or overexpression of the named gene
Resource: https://maayanlab.cloud/sigcom-lincs/#/Download

Up-regulated or higher (242):
A2M, ABCC1, ABLIM1, ACTA2, ADM, ADO, AFP, AIM2, AKAP8L, ALB, AMIGO2, APOH, APOL1, AQP3, ARHGEF18, ARHGEF3, ATF3, ATP1A1, ATP6V1D, BAX, BEX4, BST2, C3, CCDC86, CCL19,
CCND3, CD1B, CD1E, CD3D, CD40, CD52, CD55, CD59, CD7, CDKN1A, CHI3L1, CHI3L2, CHIT1, CLTB, CNPY3, COCH, COL7A1, CP, CRISP3, CSGALNACT1, CST1, CTPS1, CTSD, CTSZ, CXADR,
CXCL10, CXCL5, CXCL8, CYB5R1, DDIT4, DEPP1, DEPTOR, DGKA, DHRS2, DNAJB1, DNAJB2, DPYD, DSP, DUSP10, EMP1, F5, FAIM, FGB, FGG, FN1, FTH1, FXYD5, G6PD, GABRE, GALNT7,
GBP2, GNAS, GPC3, GPX3, GSDME, GTPBP2, HACD1, HERC6, HMGA1, HMOX1, HOMER1, HS2ST1, HSPA1A, HSPH1, ICOS, IFI16, IFI44, IFI44L, IFIH1, IFIT1, IGSF3, IKBKE, IL1RN, IL2RG, IL32,
IL7R, INPP4B, INPPL1, IQGAP1, IRS1, IRS2, ISG20, ITGA3, ITK, ITPKB, JUP, KRT14, KRT15, KRT17, KRT19, KRT7, KRT8, KYNU, LAMB3, LAMC2, LAMP3, LBH, LCK, LEF1, LGALS3BP,
LHFPL2, LIMK2, LPIN1, LY75, MAGEA12, MAGEA3, MAGEA6, MAL, MARCKSL1, MLPH, MMP7, MVP, MX1, MX2, MYD88, MYH9, MYO10, NEU1, NKX3-1, NPIPA1, NUPR1, NVL, OAS2, OBSL1, ORAI3,
OS9, P4HA2, PACSIN2, PAN2, PARP12, PARP8, PBXIP1, PCDH9, PDE8B, PDZK1IP1, PEA15, PEG10, PFKP, PGAP3, PIEZO1, PIK3IP1, PLIN2, PLSCR3, PLXNB2, PMEPA1, POLD4, PRAME, PRKCA, PRSS21, PSAP,
PXN, QPCT, RABEP2, RBCK1, RBMS1, RELA, RELB, RFTN1, RGL2, RGS13, RIPK4, RNF128, ROBO1, S100A10, SAMD9, SCGB1D2, SCGB2A2, SELL, SH3TC1, SLC1A1, SLC6A14, SMARCA2, SOCS1, SP110, SPOCK2,
SPRED2, SQSTM1, SSBP2, STAG3, STAT1, STK26, STUB1, STX4, SULT1A1, SVIL, TACSTD2, TAP1, TF, TFAP2C, TFPI2, TGFBI, TIPARP, TM4SF1, TMEM132A, TNC, TNFAIP3, TNFRSF10B, TNIP1, TPM4, TREM1,
TRIB1, TRIM22, TSC22D1, TXLNA, UBA7, UBE2L6, VGLL4, VIM, WDR26, WDR45, WT1, YBX3, ZBED2, ZMAT3, ZMIZ1, ZNF281, ZYX

Down-regulated or lower (246):
ABHD10, ACAT1, ACKR3, ACYP1, ADAMTS5, ADH1C, ADIRF, AGTR1, AKR7A2, AKR7A3, ALDH1A1, AOC1, ARHGAP29, ARL3, ASCL1, ASNSD1, ASPA, ASPN, ATP8B1, AZU1, BIRC5, BMP4, CA2, CALCA, CALML4,
CAPZA2, CASP2, CAV1, CD248, CDC20, CDKN1B, CDKN3, CEACAM5, CEBPA, CENPX, CFD, CISH, CIT, CKS2, CLC, CLEC3B, CLU, COL1A2, COL3A1, COMMD10, COMMD8, COMP, COPS4, COQ2, COX7A2,
COX7B, CPM, CRYZ, CST7, CSTA, CTSG, CXCL14, CYP2J2, DACH1, DCXR, DDHD2, DIXDC1, DLGAP5, DPYSL2, DUT, EAF2, ECM2, EFNB2, EIF4A3, ELANE, ENPP2, ENPP4, EREG, ERLIN2, FABP4,
FAR2, FAT4, FBLN1, FCER1G, FCGR3B, FCGRT, FGL2, FIS1, FKBP3, FOXF1, FRZB, GATM, GBA3, GINS1, GINS2, GIPC2, GPM6B, GPX1, HADH, HBB, HELLS, HERPUD1, HIGD1A, HILPDA, HMGB2,
HMGB3, HNRNPL, HSPA13, HSPA14, ID2, IFITM2, IGF1, IMPA2, ING3, IRF8, KCNE4, KHDRBS3, KHK, KIF20A, KRAS, KRT20, LACTB2, LAMP5, LDB2, LOXL1, LPAR1, LPCAT1, LRRC17, LSM1, LSM2,
LSM5, LSM6, LYRM1, LYZ, MAD2L1, MCM6, MDFIC, MECOM, MERTK, METTL5, MMRN1, MNAT1, MNDA, MRPL11, MRPL12, MRPL39, MRPL48, MS4A3, MS4A6A, MSX1, MT1E, NAT1, NDUFA7, NDUFA8, NDUFAB1,
NDUFB3, NDUFB6, NDUFC1, NDUFS7, NFU1, NKG7, NNMT, NOSIP, NPIPB3, NPY1R, NUP37, NUP54, NUTF2, NXT2, OIP5, OLFM4, OLFML3, P2RY14, PBLD, PCCA, PCK1, PCLAF, PCNA, PCSK5, PDGFRL,
PDZK1, PIR, PLA2G2A, PLN, POLE2, PPA2, PRDX2, PRIM1, PRTN3, PTGER3, PTGIS, PTPRD, PTPRN2, PXMP2, RAB40B, RAPGEF5, RCN2, REG3A, RGS5, RHOB, RNASE1, RNASE2, RNASE3, RNF138, RNF167,
RPA3, RPS4Y1, RPS5, S100A7, S100A9, S100P, SEMA6A, SGPP1, SIVA1, SKP2, SLC16A1, SLC17A3, SLC3A1, SLC6A3, SLIRP, SNRPG, SPARCL1, SRGN, STAT3, STOM, STOML2, SUB1, TECR, TENT5C, TFF3,
TMEM14A, TMEM176A, TMEM176B, TMEM38B, TMEM47, TMEM50B, TMSB15A, TOMM22, TRAPPC2L, TSPAN1, TSPAN12, TXNDC9, TYROBP, UGCG, USH1C, VCAM1, VDAC3, VRK1, ZBTB20, ZNF423, ZNF721

Gene set: CD177
